# Amoxapine-313 mg/kg in CMC-Rat-Liver-5d

Organism: Rattus norvegicus
Source: Enrichr library DrugMatrix
Set type: genes differentially expressed in rat or human cells and tissues after a compound
Resource: https://ntp.niehs.nih.gov/drugmatrix/

Up-regulated or higher (316):
Acaa1b, Acads, Ace, Acsl4, Acsm2, Acss2, Acy1, Adh1c, Afg3l2, Agpat2, Ahcy, Ak3, Akap17a, Akap8l, Akr1c14, Akr7a3, Akt1, Akt2, Alcam, Aox1, Apcs, Apoa2, Apoa5, Apoe, As3mt,
Asgr1, Aspg, Atg12, Atp5f1a, Atp5f1c, Atp5mc1, Atp5mf, Azgp1, Bag1, Bkgd, Bola1, Bpnt1, C1qbp, C3, C4bpb, Ca5a, Cabp1, Cbs, Cd14, Cenpi, Cept1, Ces1e, CES5, Chchd3, Chst10,
Clta, Cnp, Comt, Cope, Cops2, Cops4, Copz1, Cpn1, Creg1, Ctsh, Cuta, Cxxc5, Cyb5a, Cyp2c6, Cyp2e1, Cyp3a23-3a1, Dalrd3, Dcxr, Ddc, Decr1, Dgat2, Dnajc3, Dnpep, Dyrk2, Ebp,
Ebpl, Eef2, Ehd1, Ehhadh, Eif3h, Enpp3, Ephx1, Erlin1, Esd, Etfb, Ethe1, Exosc5, F5, Fabp1, Fads1, Fahd2a, Fam162a, Fasn, Fbxw5, Fcgrt, Fgb, Fmo5, Ftcd, Furin, Gabarap,
Gamt, Gc, Gcgr, Gchfr, Gda, Glrx3, Gls2, Glyatl2, Gne, Gpat4, Grhpr, Gsta2, Gsta3, Gstt1, Gstt3, Guk1, Haao, Hebp1, Helz2, Hexa, Hmgn1, Hnrnpk, Hnrnpm, Hpn, Hrg,
Hspa5, Hspa8, Hspe1, Icam1, Inmt, Irak1, Irf7, Isoc2b, Itih3, Itih4, Ivd, Jtb, Kank1, Klkb1, Kmo, Lamp1, Lamtor2, Lypla2, Macrod1, Man1b1, Man2c1, Masp2, Mat1a, Mcrip2, Micos10,
Mif, Mlycd, Mocs1, Mpnd, Mpp1, Mrpl18, Mrpl52, Msl2, Mtarc1, Mtarc2, Mtdh, Mtmr4, Mtrf1l, Mxd4, Ndufa3, Ndufa5, Ndufb10, Ndufb7, Ndufs7, Ndufv2, Nedd8, Nherf1, Ninj1, Nipsnap1, Nit2,
Nme2, Nme3, Nqo1, Nr1h3, Nsun2, Nupr1, Oas1k, Os9, Osgin1, Pabir1, Pacc1, Pah, Papola, Park7, Pbld1, Pccb, Pdlim1, Pgap2, Pgk1, Pigr, Plaat3, Plbd2, Plpbp, Pmpca, Pon2,
Pop5, Prlr, Prodh1, Prodh2, Prxl2b, Psma5, Psma6, Psmb10, Psmb7, Psmd2, Psmd4, Psme2, Pts, Pxmp2, Qsox1, Rab5if, Ran, Rbbp7, Reep6, Rex1bd, Rfc1, RGD1564906, RGD1565157, Rida, Rnase4,
Rnd2, Rnf130, Rpl10, Rpl23, Rpl29, Rpl32, Rps15, Rps17, Rps19, Rps3a, Rps5, Rps6, Rps8, Rpsa, Rrbp1, Rrp1, Samm50, Sat2, Sdf4, Selenbp1, Selenof, Serpina10, Serpina11, Serping1, Slc22a18,
Slc29a1, Slc38a4, Slco2b1, Smpd1, Snrnp25, Snw1, Sod1, Sod2, Son, Spop, Spp2, Srd5a1, St3gal6, Stap2, Stard10, Stbd1, Stt3b, Sub1, Sult2a1, Tbca, Tcea3, Tcp1, Tfam, Tgm2, Tgoln2,
Thap3, Timm10, Timm10b, Timm13, Tm4sf4, Tmbim6, Tmed9, Tmem134, Tmem150a, Tmem176a, Tmem183a, Tmem205, Tmem97, Tnf, Tprg1l, Tpsb2, Tpt1, Trappc6a, Tst, Txn1, Tyrobp, Ube2l6, Ufsp2, UGT1A6, Upb1,
Uqcrh, Urah, Urod, Use1, Usf2, Usp18, Vegfa, Vkorc1, Wbp1l, Wdr13, Wdr83os, Wsb2, Xylb, Yars1, Zfand6, Zfp598

Down-regulated or lower (284):
Mrps5, Pgrmc1, Gckr, Cyp3a18, Rpl10a, Ca3, RGD1565889, Wfdc2, Gadd45a, Mgst1, Alb, Depp1, Clpx, Yipf1, Pc, Isca1, Ctsl, Crem, Ibsp, Map2k5, Prph, Atg101, Csad, Smim14, Sert1,
Pon1, Enc1, Mogs, Gstm1, Slc10a1, Gnb1, Amacr, Cdo1, Ccl6, Sar1b, Stmn1, Lcat, Npm1, Swi5, Cdkn1a, Atf3, Akr1a1, Canx, Ppp1r3c, Avpr1a, Mgat4b, Ndufb11, Cyp7a1, Puf60, Ifrd1,
Cox18, C18h18orf32, Cdc50a, Cela1, Rab29, Flna, Nptxr, Prdx4, Ces1c, Nudt4, Slc25a25, Acaa2, Fetub, Fth1, Cyp2c11, LOC685548, Tob2, Phb2, Papss2, Dusp11, Abhd2, Tmed7, Pgam1, Tat, Dnajc15,
Shmt2, Baat, Ppp1r14a, Rpl6, Sumo3, Psmd3, Rab11a, Vmp1, Adra2b, Mrpl16, RT1-Da, Mrpl9, Selenop, Retsat, Fabp7, Smad5, Mrpl32, Mvd, SULT1C1, Ube2b, Mpc1, Vps29, Tagln2, Uqcc2, A2m,
Dnase1l3, Glul, Ctla2a, Ugt2b15, Cdc42, Cyp1a2, Dhtkd1, Pgap6, Alas2, Dpys, Ndufb5, Tfrc, Hmga2, Ltbp4, Adora3, Slc27a2, Babam2, Vdac3, Asic3, Ppp2cb, Serpini2, Slc19a2, HSD3B, C9, Pklr,
Dio1, Kctd6, Msrb1, Klf9, Atp6v1c1, Psmb4, Fbxo9, Slc38a2, Dsp, Pigu, Btg2, Otc, Sds, Cdh17, Tnfrsf9, Cisd1, Mcee, Enpp2, Mrfap1, G6pc1, Rbp1, Rpl12, Sc5d, Mfsd2a, Psme1,
Rnf10, Naxe, RGD1561181, Acta2, Gck, Zfp354a, Cideb, Mterf4, Eef1b2, Herpud1, Laptm4b, Fmo1, Hacl1, C2, Agxt2, Fcna, Pecr, Aldh3a2, Cth, Egfr, Isca2, Rpl39, Tubb4b, Perp, Bsg,
Ttc13, Nedd4, Uox, Pck1, Ppp1ca, Rbis, Orm1, Lyve1, Acadl, Nsdhl, Cp, Pdia5, Cavin3, Cyp4f6, Cyp2c22, Pkig, Tsc22d1, Pemt, Gnmt, Rdh11, Pttg1ip, Khk, Csrp1, Abcb11, Abcc6,
Pmvk, LOC100125365, Klf6, Tsku, Nap1l4, Sparc, Slc22a7, Timm8a1, Acadm, Hsd17b2, Sult1e1, Ldhal1, Rarres2, Crym, RGD1563521, S100a16, Apoa1, Ldha, Mdh2, Akr1d1, Insig2, Adamts1, Pfkfb1, Ccdc80, Xcl1,
Cyp2a2, Hao2, Msmo1, Tmem50a, Ghdc, Hadh, Mrps7, Rdh16, Serpind1, Rcl1, Jun, Pnrc1, Jchain, Abhd8, LOC120101643, Aadat, Mrpl15, Zfp36, Phlda3, Eif5, Mgmt, Stac3, Trib1, Eif2s1, Kynu,
Vim, Gbe1, Ier2, Serpina3n, Ang, Sult1a1, Abi1, Tln2, Ugp2, Slpi, Cops9, C4bpa, Ttn, Rraga, Nfe2l2, Nrep, Pnp, Igfbp3, Scp2, Cycs, Zfp36l1, Calm2, Ccs, H1f0, Nlgn2,
Serpina3c, Ctsc, Cfi, LOC302085, Serpina3m, Ppp2ca, Cyp51, Plg, Hal
